# CPC006 HT29 6H-temsirolimus [ci779]-10.0

Organism: Homo sapiens
Source: Enrichr library LINCS L1000 Chem Pert
Set type: genes differentially expressed after treatment with a drug or compound
Resource: https://clue.io/

Up-regulated or higher (23):
PWP1, BMAL1, CUL4B, EIF1AX, EPN2, DECR2, INPP5D, KCNMA1, PODNL1, COL4A3, CEP68, REEP4, CAPN10, NPRL3, DENR, PRX, PKLR, ZNF329, NPEPL1, ATP2B2, RHOV, CTBP2, NRG1

Down-regulated or lower (9):
AURKA, CEP135, RNH1, CLDN7, REX1BD, EIF2S2, FAT1, GLB1L, ANKRA2
